# Rnaseq Study Synovial Biopsies GSE89408 2

Organism: Homo sapiens
Source: Enrichr library RNAseq Automatic GEO Signatures Human
Set type: genes differentially expressed between conditions of a GEO RNA-seq study

Up-regulated or higher (250):
ABCC4, ABRACL, AC004057.1, ADTRP, AGA, AKR1A1, AP2S1, ARF4, ARFGAP3, ARPC2, ARSB, ATP1B3, ATP6AP2, ATP6V0B, ATP6V0E1, ATP6V1A, ATP6V1F, ATP6V1G1, ATRAID, BUB1, C1QB, C3AR1, C5AR1, CALHM6, CALR,
CCL18, CCL3, CCL4, CCR1, CD28, CD53, CD63, CDC6, CHEK2, CHI3L1, CHI3L2, CIAO2A, CLEC7A, CMTM6, CMTR2, CNPY2, CPVL, CTB-159G17.4, CTSB, CTSK, CTSL, CTSS, CXADR, CXCL1, CXCL3,
CXCL8, CXCR4, CYP51A1, DAD1, DDOST, DEGS1, DNAI3, DNASE2, DRAM1, DSC2, DYRK4, ECT2, EIF4A1, EIF4A3, EIF6, ENC1, EPYC, EVI2A, FAP, FCER1G, FCGR1A, FCGR2A, FKBP14, FPR1, FPR3,
GALNT5, GASK1B, GCNT1, GJA1, GJB2, GLA, GLB1, GLMP, GLT8D2, GNS, GPR137B, GPR65, GSKIP, GZF1, H2AC12, H2AC16, H2AC17, H2AC18, H2BC12, H3C1, H3C11, H3C12, HAVCR2, HEATR3, HEXA,
HIF1A, HLA-DPA1, HLA-DRA, HMMR, HPS5, HPSE, ID2, IGSF6, IL10, IL6, ITLN1, JTB, KDELR3, KPNA2, LAPTM5, LGI2, LHFPL2, LRRC15, LXN, LY86, LYZ, MAGEH1, MARS2, MCTP2, ME2,
METTL23, MGAT2, MMP1, MMP13, MPP1, MPZL2, MR1, MRPL17, MS4A7, MSR1, MTFP1, NAMPT, NBDY, NCEH1, NIP7, NME1, NME1-NME2, NNMT, NOP10, NPC2, ORMDL2, OSBPL3, OSTC, OSTM1, PAPSS2,
PAQR5, PCNA, PDPN, PGM2, PHLDA1, PI15, PLAU, PLEKHB2, PLXDC2, PMAIP1, PNO1, PNP, POLR1F, POLR2G, PPIC, PPP1R15B, PPT1, PRDX4, PSENEN, PSMB3, PTAFR, PTPN2, QPCT, RAB31, RAB32,
RAB39A, RCAN1, RCBTB2, RGS2, RNASE1, RNASE2, RNASE6, RNF130, RP11-408P14.1, RPN2, RUNX1, S100A9, SCG2, SCRG1, SELE, SELL, SF3B5, SGK1, SGK3, SLC11A2, SLC16A10, SLC17A5, SLC30A7, SLC31A1, SLC31A2,
SLC39A8, SLC43A3, SMG8, SNX2, SOAT1, SPATA18, SPATA20P1, SPCS3, SPG21, SRD5A3, SRGN, SRPRB, SSR4, ST18, ST8SIA4, STEAP1, STT3A, SUSD1, TAC1, TANC2, TCEAL9, TCN2, TCTN3, TIMP1, TLR7,
TLR8, TM9SF2, TMA16P2, TMED3, TMEM147, TMEM35B, TMEM59, TMEM60, TMEM9B, TMIGD3, TNFAIP6, TOR1A, TRIM27, TSPAN31, TUBA1C, TXNDC12, TXNL4A, TYROBP, VKORC1, VMP1, VPS25, VSIG4, WDR74, XBP1, ZDHHC20

Down-regulated or lower (250):
FOXI2, PALM, MAP2K7, RPSAP26, LARP6, DNAJB2, AFF3, PDE2A, KCNIP2, MLXIPL, MT-ND2, TMEM132C, PLCD1, MT-ATP8, KLF15, CX3CL1, BMP2, DLEC1, ALPK3, AKAP1, TCF7L1, ANKRD53, NOL3, PFKFB3, POU2AF3,
OGA, SGSM1, FAM107A, MT-ND4, MTND5P11, PNN, TRAF1, ZBTB16, RADIL, HOOK2, SP2, PCIF1, CHAF1A, CKB, CBFA2T3, SEMA3B, FGF17, SYNE3, RP11-231C14.4, FAM149A, H1-10, TLN2, MTRNR2L11, HEPACAM, PNPLA7,
PRDM11, C1orf115, CYP26B1, SPRED2, STAT5B, G0S2, NR2F2, SEMA3G, MAP6, TCF7L2, ARHGAP6, MT-ND1, STXBP1, AVPR1A, SPRY1, BCAM, CTIF, ANKRD13B, TSNARE1, ADRA2A, SLC25A10, TM7SF2, HIF3A, GOLGA2P7, SMARCC2,
MTRNR2L8, PER3, FOXO4, WNT11, ASPNAT, SYNM, SUPT6H, PTPRF, FBXO31, RAP2CP1, LIPE, ACACB, GABRP, HYI, IRX3, PLEKHA6, PHLPP1, SAFB, CDHR5, TBX3, ADIRF, IGF1R, TNS2, BSN, NXPH3,
AFAP1L2, SPTBN1, MTATP6P1, FSTL3, TMEM200B, IRS2, AQP7, TRARG1, FYCO1, CH17-5A7.1, CDC42EP4, MOCS1, NUMBL, ALDH1L1, RP11-822E23.6, CAVIN2, TNXB, MT-ATP6, RP11-407P15.2, UBE2Q2P1, DAAM2, SHPK, MESP1, MT-ND5, LTBP4,
DOC2GP, RERE, ADGRL3, CHST7, IL17RE, METTL27, LIMS2, PLIN4, PTCH1, GPRC5B, ABLIM3, TPO, ATOH8, KLHL29, EMC3-AS1, RAPGEF3, PNPLA2, SOX13, ZC3H4, PARD3B, HSPB6, MTND2P28, CPAMD8, ZFPM2, CNNM3,
TMEM179, SPDYE12, MTND4P12, EMX2, TRIP10, DYNC2I1, COL25A1, HIC1, DYNLL2, FXYD2, PLIN1, MTRNR2L6, SART1, IGFBP6, SNTA1, MKNK2, PPL, PHGDH, MGLL, TSPOAP1, DTX1, MOB3B, HCG4P7, RXRG, LOXL4,
PTPRS, TMEM8B, GPRASP1, GSN, MT-ND6, MYOC, CORO2B, MT-ND4L, SPRY2, MEOX2, ZHX2, HRCT1, VAMP2, APBB1, TNRC6C, TNIP1, PRIMA1, TOX2, AIFM2, NKX6-2, PRCD, TWIST2, MICAL3, MAML3, ANKRD33B,
IKBKGP1, ADCY5, RDH5, LGI4, HMCES, TEF, ZNF580, MPHOSPH8, SPEN, CNTFR, LRP5, NPR1, AL513122.1, ADRA2B, AMOTL2, WASF2, DEPP1, FASN, PER1, BAIAP3, XAB2, TLE1, RPSAP70, PNMT, ZFHX2,
NKD1, RP11-69H7.2, ANKRD30BL, SLC7A10, ABTB1, CBX7, NMNAT2, TAF3, ATP9A, UNKL, STUM, IRX6, KIAA1671, LMOD1, THRA, FAM117A, PITPNM2, EFHD1, PRRT3, TNS1, VEGFA, CLSTN2, ATP7B, IGF2, CYGB

Study: GSE89408
